Gene set: RCSD1
Species: Homo sapiens
Database: Harmonizome dataset LINCS L1000 CMAP CRISPR Knockout Consensus Signatures
Description: RCSD domain containing 1.  (NCBI Entrez Gene Database, 92241)
Link: https://ncbi.nlm.nih.gov/gene/92241
Set type: gene perturbation
Association: gene-gene associations by differential expression of gene A following perturbation of gene B
Measurement: gene expression by L1000 assay

Increased expression (250):
GNAS, MCOLN1, XPO7, FUCA1, SMC1A, CCL18, TGM2, XIC, COG7, TUBB2A, EIF2S3, CXCL13, SFTPA2, SNX11, TM9SF3, WDR7, SOX11, NPY, FAM30A, ODAM, SELL, CPS1, DNASE1L3, BEX3, SYCP2,
SRSF1, HMBOX1, TNS1, PDE3B, PLAGL1, LRBA, SEPTIN9, FXYD6, SNCA, GOLGA8A, RPN2, ATP6V0E2, PRMT1, SSR4, SLCO2B1, CTSC, PGAM1, ALDH9A1, GPR171, FAXDC2, GAPDH, ALDH1A2, GANAB, CCR7, A2M,
LANCL1, TYRP1, RNF130, PIK3CD, MPHOSPH8, COL9A3, L1CAM, IFITM3, PIP4K2A, ESD, PTK2, NCAM1, CREB3L2, FIS1, SFTPB, TRMT2B, SPINK2, ATP5F1E, MEPCE, ARL6IP5, MAGED1, IL2RB, SELE, CYTH1, SELP,
LRCH3, STK39, HS3ST2, DHTKD1, SRC, CARD8, ACTB, SRSF5, ASAP1, APLP2, RDH11, GOLGA8H, SMARCA1, GPI, PNMA1, IL13RA2, CPVL, PARP4, RNF167, TBL1X, EPAS1, SYT11, RPS26, CHGB, ADARB1,
SLC6A15, DET1, ZNF652, AKAP8, SLC6A14, CES1, NCOA4, CRYL1, NR2F2, ERGIC3, LYST, DLST, ZFHX4, ANKRD17, SLIT2, PRDX1, LDB2, CSRP3, JADE2, GSN, NFIB, NUTF2, AP1S2, RBL2, RBBP4,
RPL36, CAPZB, RARRES1, ADH1B, PURA, ATP6AP1, SIGLEC1, RPS5, PCYOX1L, OAS1, PRKAR1A, COL4A6, TOP1, SIDT2, MGST3, IQGAP2, MAF, RUNX3, IL27RA, ERG28, TNFAIP3, KIF1B, FCMR, OCRL, ZNF512B,
BCHE, USP9X, ATP5MC2, RAB22A, CSE1L, ACOT7, PTMA, MBOAT7, ENO2, RPL13, OCA2, KANK2, CDH2, PHACTR2, AKR1B10, SLC23A2, CLEC1A, MARF1, SRPRA, PROM1, FOXF1, CX3CL1, CASP2, ACP6, CHKB,
TOX, SERPINB9, CARMIL1, MDH1, SYTL2, PRSS21, TSPYL5, ATP8A1, EFR3A, CCDC47, NELFCD, DNMBP, NBL1, RAB38, PDE2A, C1RL, ITK, CADM1, COL4A5, PABPC1, SLC16A1, TMEM255A, KIF20A, ANXA5, UBA52,
SFRP1, PITPNB, SLC46A3, ZNF410, CHCHD2, SHTN1, NDN, IMPDH2, PFN1, TTC31, SERPINB6, RPL36AL, TENT5A, PRDX2, ZEB2, TAF9B, LAMC2, CAPN7, SLC25A3, BBOF1, PABPC3, PRKCB, SFTPC, HLTF, EGR2,
TCTN3, HLA-DQA1, FGF13, SFXN3, DKK1, ATP2B4, BPIFA1, FABP7, MTMR4, WWOX, DROSHA, APOLD1, KLRB1, AKR7A2, CHMP7, RPL12, G3BP2, SEC24A, MLANA, RTL8C, SEPTIN6, TRAF3, TMEM100, UBB, SUCLG2

Decreased expression (249):
SCGB1D2, SCGB2A1, TNNT1, GJA1, S100A9, CA12, SCGB2A2, S100A8, SSBP2, AZGP1, CA2, PLAAT4, METRN, ADM, G0S2, LCN2, PLIN2, CHI3L1, PKP2, CRYAB, MB, TPD52L1, H1-2, RTN2, S100P,
RPS4Y1, S100A12, SLC38A1, C3, NT5E, AGT, ZBTB18, TTN, DNMT3A, FST, CKM, KANK1, AEBP1, FTH1, ACTA1, PDZK1, TNNI2, TAGLN, CALB1, ALOX5, MYBPC2, GADD45A, EEF1A2, COL1A2, KLHL41,
MYH2, PLAAT3, IPO13, TBC1D9, YBX3, KRT23, LTF, PDGFRA, TNNC1, DPP4, PPP1R3C, TNFAIP6, MAP7, RGCC, MYL2, PDZK1IP1, ESR1, SERPINA1, MYL1, YWHAE, EIF1AY, RRS1, ATF3, SLN, GUCY2C,
CTSD, CASP10, SLC3A1, KDM5D, HSPA1A, MYL11, CYB5A, NVL, VNN1, MYBPC1, PIK3CA, CFB, ZNF395, PFKFB3, BAMBI, ANXA4, HTRA1, PELI1, ENO3, IFRD2, RND3, P3H2, SERPINA5, CFI, CX3CR1,
PYCARD, PRKCI, UCP2, ADAM9, TNNI1, CRISP3, SPON2, PLXNB2, MDK, SGK1, TMPRSS4, PRODH, DPEP1, AQP3, THY1, SLC1A1, APOD, F2RL1, AOC1, CITED2, SCPEP1, GSDMB, ELF3, CAMP, DEPTOR,
PRG2, NUPR1, WSB1, CLC, CCN2, MMP7, OSR2, MYBL1, CXCL14, CELSR1, MTCL1, PDLIM5, VTCN1, SLPI, SLC30A1, GLDC, NAT1, TUFT1, KLK11, TPBG, TNNC2, IRF7, SFRP4, DUSP1, VEGFA,
MZB1, WWC1, KRT19, PTP4A3, TSPAN12, OGFRL1, PSMD4, SYBU, ZFPM2, NNMT, HBB, H2AC6, KRT8, SLC39A8, SERPINH1, NDRG1, POSTN, IER5, STC1, PODXL, HSPA6, SMPX, RCAN2, RNF19B, LOX,
ZEB1, PYGM, MYRF, NID2, TACSTD2, SDC1, PTK2B, SULF1, CFD, FLNC, KLK10, ELANE, PAK1, CFH, FADS3, MYH1, TPM3, VTN, TFF3, HS2ST1, HK2, CASP1, BTF3P11, PSMB9, INHBA,
ORM1, MAP1A, LEF1, ASRGL1, GBP1, EPS8L1, FOLR1, TPST2, AP1M2, SPINT1, LRRC15, OLFML3, TOB1, EPS8L2, GAS6, IL15RA, CILP, CSTA, GAS1, WNT5A, CLIC5, TCAP, ACSM3, SCUBE2, FPR1,
MMP3, MYOT, GGT1, HSPA2, TSPAN8, ADIRF, TRIM22, DEFA4, RNF128, IGFBP6, TNFRSF25, MME, SULT1C2, TNNT3, RRAD, SERPINB2, JPT2, AZU1, CLTB, H2BC5, MYB, MPC2, CLEC5A, SCNN1A
